LJP008 A375 24H-dasatinib-1.11
Homo sapiens, Enrichr library LINCS L1000 Chem Pert

Set type: genes differentially expressed after treatment with a drug or compound
Resource: https://clue.io/

Up-regulated or higher (106):
A2M, ADA2, ADD3, ADGRG2, ADIRF, ALDH3A2, ALDH7A1, ALDOA, ATP10B, ATP9A, BBLN, BEX4, BHLHE41, BTG2, C3, CD55, CEBPD, CEMIP, CEMIP2, CFI, COX7C, CSRP1, DHRS3, DNAJC12, DYNLT3,
ERBB3, ESR1, ETFB, ETV1, EYA1, FCGBP, FXYD3, GAS1, GBP2, GOLGA8B, GPATCH8, GPX2, GSTA4, HLA-DMA, HLA-DMB, ID4, IFI16, IFI6, IFITM1, IGFBP3, IRS2, ITPRID2, LGALS3BP, LPAR6, LRIG1,
LXN, MAF, MAGED2, MAN2B1, ME2, MEIS1, MINDY1, MOCOS, MTSS1, MVP, MX2, NR4A2, NUPR1, OAS1, OLFM4, ORAI3, PBXIP1, PCMTD2, PGGHG, PHYH, PIGT, PLAAT4, PLAT, PLPP3, PRAF2,
PTCH1, PTGS1, RARRES2, RETREG1, RHOV, ROBO1, SCCPDH, SCNN1A, SELENBP1, SERINC5, SERPINA3, SLC1A4, SULT1A1, SULT1A2, SVIL, SYBU, TENT5A, TM4SF1, TMEM47, TMT1A, TMX4, TPD52L1, TPP1, TRIB2, TRIM2,
TSPO, TXNIP, UBA7, VPS28, VWA5A, WFDC2

Down-regulated or lower (73):
BRCA1, CDT1, KIF23, OIP5, STMN1, GUCY1A1, KIF18B, CHEK1, PRKCH, ZMYM2, RRM2, FHL1, CCNB2, CCNE2, ECT2, CENPA, FEN1, MYBPC1, SPC25, ENPP2, EREG, KIF20A, GTSE1, TRIP13, TUBB2A,
DSP, HIC2, PLK1, MCM10, CDC25A, GINS2, TACC1, RAD51AP1, DPT, PCLAF, QKI, LHX2, POLE2, CKS2, KPNA2, FOXM1, CLPX, FOSL1, NXN, CEP55, GUCY1B1, SHCBP1, MYBL2, DKK1, CDKN3,
RACGAP1, CDC6, NR1H2, YKT6, PBK, CXCL12, IRAG2, MAD2L1, KIF14, DLGAP5, SQOR, BIRC5, IL1R2, KRT5, NCAPG, EFEMP1, BCL11A, TTK, ODC1, STIL, ARHGAP29, MKI67, ANXA3
